CPC009 PC3 24H-BRD-K14027855-10.0
Homo sapiens, Enrichr library LINCS L1000 Chem Pert

Set type: genes differentially expressed after treatment with a drug or compound
Resource: https://clue.io/

Up-regulated or higher (110):
- ABCA4 (ATP binding cassette subfamily A member 4)
- ACAP1 (ArfGAP with coiled-coil, ankyrin repeat and PH domains 1)
- ACSF2 (acyl-CoA synthetase family member 2)
- ADAMTS8 (ADAM metallopeptidase with thrombospondin type 1 motif 8)
- ADH5 (alcohol dehydrogenase 5 (class III), chi polypeptide)
- AK2 (adenylate kinase 2)
- AKR1B1 (aldo-keto reductase family 1 member B)
- AKT1 (AKT serine/threonine kinase 1)
- ANKRA2 (ankyrin repeat family A member 2)
- APC2 (APC regulator of Wnt signaling pathway 2)
- APOE (apolipoprotein E)
- ARHGAP19 (Rho GTPase activating protein 19)
- ARHGAP28 (Rho GTPase activating protein 28)
- ASCL1 (achaete-scute family bHLH transcription factor 1)
- ASMTL (acetylserotonin O-methyltransferase like)
- ASRGL1 (asparaginase and isoaspartyl peptidase 1)
- ATP2B1 (ATPase plasma membrane Ca2+ transporting 1)
- ATXN10 (ataxin 10)
- BAP1 (BRCA1 associated deubiquitinase 1)
- BATF (basic leucine zipper ATF-like transcription factor)
- BET1 (Bet1 golgi vesicular membrane trafficking protein)
- BEX4 (brain expressed X-linked 4)
- BIRC2 (baculoviral IAP repeat containing 2)
- BTD (biotinidase)
- C11orf71 (chromosome 11 open reading frame 71)
- C1QA (complement C1q A chain)
- CA12 (carbonic anhydrase 12)
- CACNG5 (calcium voltage-gated channel auxiliary subunit gamma 5)
- CACYBP (calcyclin binding protein)
- CALM3 (calmodulin 3)
- CASQ1 (calsequestrin 1)
- CBLL1 (Cbl proto-oncogene like 1)
- CBX3 (chromobox 3)
- CCDC106 (coiled-coil domain containing 106)
- CCDC144A (coiled-coil domain containing 144A)
- CCL17 (C-C motif chemokine ligand 17)
- CDC14A (cell division cycle 14A)
- CDHR1 (cadherin related family member 1)
- CDKN2A (cyclin dependent kinase inhibitor 2A)
- CDKN2D (cyclin dependent kinase inhibitor 2D)
- CEP72 (centrosomal protein 72)
- CEP76 (centrosomal protein 76)
- CERS4 (ceramide synthase 4)
- CHRDL1 (chordin like 1)
- CILP (cartilage intermediate layer protein)
- CLCN7 (Cl-/H+ antiporter 7)
- CLDND1 (claudin domain containing 1)
- CLN8 (CLN8 transmembrane ER and ERGIC protein)
- CNPPD1 (cyclin Pas1/PHO80 domain containing 1)
- COL1A1 (collagen type I alpha 1 chain)
- CPD (carboxypeptidase D)
- CRAT (carnitine O-acetyltransferase)
- DCAF11 (DDB1 and CUL4 associated factor 11)
- DDX28 (DEAD-box helicase 28)
- DLGAP4 (DLG associated protein 4)
- DNAJC9 (DnaJ heat shock protein family (Hsp40) member C9)
- DSG2 (desmoglein 2)
- ERLIN1 (ER lipid raft associated 1)
- FBXL12 (F-box and leucine rich repeat protein 12)
- FLJ42627 (uncharacterized LOC645644)
- GCLC (glutamate-cysteine ligase catalytic subunit)
- GFAP (glial fibrillary acidic protein)
- GHR (growth hormone receptor)
- GNL3L (G protein nucleolar 3 like)
- GOLGA1 (golgin A1)
- GRID2 (glutamate ionotropic receptor delta type subunit 2)
- GRN (granulin precursor)
- GTF2H3 (general transcription factor IIH subunit 3)
- GYS1 (glycogen synthase 1)
- HNRNPAB (heterogeneous nuclear ribonucleoprotein A/B)
- HSPG2 (heparan sulfate proteoglycan 2)
- HTR5A (5-hydroxytryptamine receptor 5A)
- IFT122 (intraflagellar transport 122)
- IL22RA1 (interleukin 22 receptor subunit alpha 1)
- INTS3 (integrator complex subunit 3)
- JPT2 (Jupiter microtubule associated homolog 2)
- KCNMA1 (potassium calcium-activated channel subfamily M alpha 1)
- KLHL21 (kelch like family member 21)
- L1CAM (L1 cell adhesion molecule)
- LEPR (leptin receptor)
- NAXD (NAD(P)HX dehydratase)
- NFATC3 (nuclear factor of activated T cells 3)
- NKAPD1 (NKAP domain containing 1)
- NOP14-AS1 (NOP14 antisense RNA 1)
- NOTCH1 (notch receptor 1)
- NOX4 (NADPH oxidase 4)
- NPHP4 (nephrocystin 4)
- NUP42 (nucleoporin 42)
- PAX4 (paired box 4)
- PIGF (phosphatidylinositol glycan anchor biosynthesis class F)
- PLCE1 (phospholipase C epsilon 1)
- PLS1 (plastin 1)
- PNMA2 (PNMA family member 2)
- PRCP (prolylcarboxypeptidase)
- PSMB8 (proteasome 20S subunit beta 8)
- PTMA (prothymosin alpha)
- RAP1GAP (RAP1 GTPase activating protein)
- RENBP (renin binding protein)
- SIRT3 (sirtuin 3)
- SLC27A3 (solute carrier family 27 member 3)
- SNCA (synuclein alpha)
- STIMATE (STIM activating enhancer)
- TBC1D1 (TBC1 domain family member 1)
- TCP11L1 (t-complex 11 like 1)
- TG (thyroglobulin)
- TLCD3A (TLC domain containing 3A)
- UBQLN2 (ubiquilin 2)
- UGDH (UDP-glucose 6-dehydrogenase)
- ZC3H7B (zinc finger CCCH-type containing 7B)
- ZNF329 (zinc finger protein 329)

Down-regulated or lower (42):
- ANKRD12 (ankyrin repeat domain 12)
- ARNT (aryl hydrocarbon receptor nuclear translocator)
- ASB1 (ankyrin repeat and SOCS box containing 1)
- ATP6V1C1 (ATPase H+ transporting V1 subunit C1)
- AURKA (aurora kinase A)
- BABAM2 (BRISC and BRCA1 A complex member 2)
- BAD (BCL2 associated agonist of cell death)
- BHLHE40 (basic helix-loop-helix family member e40)
- BMP1 (bone morphogenetic protein 1)
- BTN3A1 (butyrophilin subfamily 3 member A1)
- C2CD2 (C2 calcium dependent domain containing 2)
- CAPN2 (calpain 2)
- CD7 (CD7 molecule)
- CD86 (CD86 molecule)
- DAXX (death domain associated protein)
- DDX19A (DEAD-box helicase 19A)
- DDX3X (DEAD-box helicase 3 X-linked)
- DICER1 (dicer 1, ribonuclease III)
- DPP6 (dipeptidyl peptidase like 6)
- FBXO11 (F-box protein 11)
- FGFR2 (fibroblast growth factor receptor 2)
- FLNB (filamin B)
- GFI1B (growth factor independent 1B transcriptional repressor)
- GGA1 (golgi associated, gamma adaptin ear containing, ARF binding protein 1)
- HCG4B (HLA complex group 4B)
- HIF1A (hypoxia inducible factor 1 subunit alpha)
- IKBKB (inhibitor of nuclear factor kappa B kinase subunit beta)
- KIAA0753 (KIAA0753)
- KYAT3 (kynurenine aminotransferase 3)
- LPGAT1 (lysophosphatidylglycerol acyltransferase 1)
- MAPKAPK2 (MAPK activated protein kinase 2)
- MRPS2 (mitochondrial ribosomal protein S2)
- NPC1 (NPC intracellular cholesterol transporter 1)
- NRAS (NRAS proto-oncogene, GTPase)
- ODR4 (odr-4 GPCR localization factor homolog)
- OXCT1 (3-oxoacid CoA-transferase 1)
- P4HA2 (prolyl 4-hydroxylase subunit alpha 2)
- PAICS (phosphoribosylaminoimidazole carboxylase and phosphoribosylaminoimidazolesuccinocarboxamide synthase)
- RUVBL1 (RuvB like AAA ATPase 1)
- TNFRSF4 (TNF receptor superfamily member 4)
- ZMYM2 (zinc finger MYM-type containing 2)
- ZNF862 (zinc finger protein 862)
